Organism: Homo sapiens
Source: Enrichr library LINCS L1000 Chem Pert
Set type: genes differentially expressed after treatment with a drug or compound
Resource: https://clue.io/

Up-regulated or higher (17):
- IMPG1 (interphotoreceptor matrix proteoglycan 1)
- ZNRF4 (zinc and ring finger 4)
- MSX1 (msh homeobox 1)
- PPP1R14B (protein phosphatase 1 regulatory inhibitor subunit 14B)
- SPICE1 (spindle and centriole associated protein 1)
- SIGLEC8 (sialic acid binding Ig like lectin 8)
- PRKX (protein kinase cAMP-dependent X-linked catalytic subunit)
- PLEKHH3 (pleckstrin homology, MyTH4 and FERM domain containing H3)
- PDE6G (phosphodiesterase 6G)
- TLE6 (TLE family member 6, subcortical maternal complex member)
- PTPRJ (protein tyrosine phosphatase receptor type J)
- PTMA (prothymosin alpha)
- BEX4 (brain expressed X-linked 4)
- RPAIN (RPA interacting protein)
- HTR5A (5-hydroxytryptamine receptor 5A)
- PATZ1 (POZ/BTB and AT hook containing zinc finger 1)
- HES1 (hes family bHLH transcription factor 1)

Down-regulated or lower (15):
- AMDHD2 (amidohydrolase domain containing 2)
- ATF4 (activating transcription factor 4)
- BMP7 (bone morphogenetic protein 7)
- DNPH1 (2'-deoxynucleoside 5'-phosphate N-hydrolase 1)
- ZMIZ1 (zinc finger MIZ-type containing 1)
- CARMIL1 (capping protein regulator and myosin 1 linker 1)
- MELK (maternal embryonic leucine zipper kinase)
- KYAT3 (kynurenine aminotransferase 3)
- CDK5R1 (cyclin dependent kinase 5 regulatory subunit 1)
- KXD1 (KxDL motif containing 1)
- COL4A3 (collagen type IV alpha 3 chain)
- RFC2 (replication factor C subunit 2)
- CHN2 (chimerin 2)
- CACYBP (calcyclin binding protein)
- PGAP4 (post-GPI attachment to proteins GalNAc transferase 4)

Set: CPC004 PC3 24H-naringenine-10.0
